Disc1 Atf4 Synaptic Mental GSE149733 1
Homo sapiens, Enrichr library RNAseq Automatic GEO Signatures Human

Study: GSE149733
Set type: genes differentially expressed between conditions of a GEO RNA-seq study

Up-regulated or higher (250):
A2M, ACAT2, ACTG1, ACVR2B, ADD2, ADGRV1, AGAP2, AMER2, ANK3, ANP32A, ARK2C, ARX, ASCL1, ASTN1, ATAT1, ATCAY, B3GAT1, BASP1, BCL11A, BLCAP, BZW2, CACNG4, CADM4, CALB1, CALM3,
CAMK2N1, CAMKV, CARHSP1, CCDC184, CD24, CDK5R1, CELF2, CELF3, CELF4, CELF5, CELSR3, CENPF, CENPV, CHD3, CHGB, CKB, CNTNAP2, CPLX2, CRMP1, DCX, DHCR24, DLG4, DLK1, DMTN, DNER,
DOK4, DPF1, DPYSL2, DPYSL3, DUSP4, EEF1A2, ELAVL2, ELAVL3, ENC1, ENO2, ETFB, EVL, FABP5, FABP7, FADS1, FADS2, FAM219A, FDFT1, FEZF1, FGFBP3, FGFR3, FXYD6, FZD8, GABRB3, GAD1,
GAP43, GDAP1L1, GDI1, GNAO1, GNG2, GNG3, GNG4, GPC1, GPC2, GPM6A, GPRIN1, GPSM1, GRIA1, GRIA2, GRIK3, GTF2IP4, H1-10, H2BC21, H3-3A, HDAC5, HMGA1, HMGB1, HMGCR, HMGCS1, HNRNPA1,
HPCAL4, ID4, IDI1, INA, ISLR2, JPT1, KCNQ2, KIF21B, KIF26A, KIF3C, KIF5C, L1CAM, LBH, LHX2, LIPG, LIX1, LMNB1, LMO3, LRRTM2, LSAMP, LYPD1, MAP2, MAPRE2, MAPT, MARCKSL1,
MAST1, MCM7, MDGA1, MEIS2, MEX3A, MKI67, MLLT11, MSMO1, MYT1, NCAM1, NCAN, NEDD4L, NEGR1, NEUROG2, NPTXR, NRCAM, NREP, NRP2, NRXN1, NRXN3, NSG1, NSG2, NT5DC2, NUDT3, NUP93,
NUSAP1, PAFAH1B3, PBX3, PCBP4, PCDHGA10, PCDHGB4, PDZD4, PEA15, PEG10, PGM2L1, PKIA, PLXNA4, PRKAR2B, PRRT2, PSD, PTMA, PTPRD, PTPRZ1, RAB3A, RAB3C, RASA4, RBFOX2, RCOR2, REEP1, RELN,
RP11-382A20.3, RP3-403A15.5, RPL10, RPS11, RTN1, RUNX1T1, RUSC1, SALL1, SBK1, SCAMP5, SCD, SCG2, SCG3, SCUBE1, SEPTIN11, SEPTIN3, SEZ6, SFRP1, SFRP2, SHTN1, SIX3, SNCAIP, SORCS1, SOX11, SOX21,
SOX4, SPINT2, SPTBN2, SQLE, SREBF2, ST6GAL2, STMN1, STMN2, STMN4, STXBP1, SV2A, SYP, SYT1, SYT13, SYT4, TAGLN3, TBR1, TERF2IP, TLCD3B, TLE5, TMEM151B, TMEM35A, TMOD2, TMSB10, TMSB15A,
TMTC4, TOP2A, TOX, TP53I11, TPPP, TRIB2, TSPAN13, TSPAN5, TTYH1, TUBA1A, TUBB, TUBB2A, TUBB2B, TUBB3, TUBB4A, TXNIP, UCHL1, VAMP2, VCAM1, WNT7B, YBX1, YPEL1, YWHAG, YWHAH, ZSCAN18

Down-regulated or lower (250):
PXN, FN1, ITPKB, CALR, LAMB1, ATP2B1, CCN2, UNC5B, BAIAP3, MMP2, FAT1, KIAA1671, SESN3, C1QL1, SLC16A2, TJP1, VCL, RSPO3, COL3A1, CD9, ILDR2, AXIN2, LRP10, NFIX, RTL5,
TLN1, RHOU, WNT5A, CLSTN2, SEMA6D, FRZB, EFCC1, ZNF703, AHNAK, EDNRB, SLIT2, SULF2, LRRC4B, SERPINH1, COL18A1, MMRN1, NHS, COLGALT2, HSPB1, TMEM164, WWC1, ACADVL, TPM2, NKD1, CACHD1,
FOXJ1, COL4A5, SDC2, TAGLN, ID3, COL1A1, MT-CYB, PDLIM3, ATP1A2, IGDCC4, PLCD3, MCC, APCDD1, FHL1, LGR4, RBMS1, KREMEN1, XBP1, LGALS1, NAV2, SPON1, HEG1, ZIC3, ZIC4, SEMA3C,
CAST, IFITM2, IGF2R, AFF3, GANAB, TGFB2, IFITM3, IL13RA1, SPARC, SULF1, RAI2, GALNT10, WLS, PCDHGB6, ITGA7, PEAK1, THBS2, GRID2, ZNRF3, SOX13, COL5A2, TIMP3, DMD, WWTR1, IL17RD,
GJA1, TCF12, EGFR, SLC7A8, TMEM47, COL6A1, CPT1A, MYH9, SDSL, LAMB2, RSPO2, AJUBA, COL2A1, B2M, ANXA1, ACTN1, ABTB3, PBXIP1, HSPA5, CLU, ABLIM1, DOCK1, COL5A1, HLA-A, IRX5,
SBF2, PLEC, GFAP, YAP1, MAGED1, EFHD1, CANX, ZFP36L1, PLTP, LAMC1, MMP14, TANC1, COL6A2, TNFRSF1A, NEBL, MSN, DRAXIN, ARHGEF6, ITGA5, COL12A1, TEAD1, DENND2B, AFF1, CDK2AP1, GNS,
GRN, ZIC1, MXRA5, PRNP, MORC4, RHPN2, RCN1, SLIT3, MYOF, GDF7, ADCYAP1R1, COLEC12, EIF2S3, RFX4, PDIA5, LRP1, ANXA6, THBS1, GPM6B, FBLN5, COL1A2, FBN1, CDH6, COL27A1, CD44,
MFAP2, TNFRSF21, MSX1, RRBP1, EPHA7, FNDC3B, HYOU1, UST, KRT8, FREM2, ELN, HLA-B, EMC10, FLNB, TPBG, UBA1, PPP1R14C, CNTN2, LTBP3, SQSTM1, TNC, ATP6AP2, FLNC, CTSD, WSCD2,
SPARCL1, CSF1, HERC2P2, WDR1, TPM1, PLS3, FSTL1, ACTA2, GFRA2, BOC, ABCA1, PLXDC1, RAB11FIP1, PKM, PRPH, ATF3, CDH13, NCALD, USP9X, PREX1, GNG12, SLFN5, WNT2B, FBN2, CAVIN1,
RSPO1, ANXA5, CCDC80, BAMBI, GPC3, CPS1, COL4A6, S100B, BAALC, TNFRSF12A, HTRA1, CCPG1, GDPD2, KDM5C, FLNA, HEPH, CRABP1, CFI, SMOC1, PIEZO2, FREM1, KIF26B, NIBAN1, CBLN1, GOLGA8A
